CPC006 A549 6H-BRD-K81473043-0.35
Homo sapiens, Enrichr library LINCS L1000 Chem Pert

Set type: genes differentially expressed after treatment with a drug or compound
Resource: https://clue.io/

Up-regulated or higher (52):
- IFT81 (intraflagellar transport 81)
- CRK (CRK proto-oncogene, adaptor protein)
- BBS7 (Bardet-Biedl syndrome 7)
- FNBP1 (formin binding protein 1)
- MAPRE3 (microtubule associated protein RP/EB family member 3)
- MTHFD2 (methylenetetrahydrofolate dehydrogenase (NADP+ dependent) 2, methenyltetrahydrofolate cyclohydrolase)
- ANKRA2 (ankyrin repeat family A member 2)
- CBLB (Cbl proto-oncogene B)
- RASGRF1 (Ras protein specific guanine nucleotide releasing factor 1)
- BEX4 (brain expressed X-linked 4)
- RPL39L (ribosomal protein L39 like)
- CEP104 (centrosomal protein 104)
- CLN3 (CLN3 lysosomal/endosomal transmembrane protein, battenin)
- GMFB (glia maturation factor beta)
- ZNF586 (zinc finger protein 586)
- PDIA6 (protein disulfide isomerase family A member 6)
- NREP (neuronal regeneration related protein)
- CEP135 (centrosomal protein 135)
- BAHD1 (bromo adjacent homology domain containing 1)
- ANKRD12 (ankyrin repeat domain 12)
- ADGRB1 (adhesion G protein-coupled receptor B1)
- FAH (fumarylacetoacetate hydrolase)
- PTMA (prothymosin alpha)
- POLG2 (DNA polymerase gamma 2, accessory subunit)
- AMOT (angiomotin)
- STIMATE (STIM activating enhancer)
- HSPH1 (heat shock protein family H (Hsp110) member 1)
- NAV2 (neuron navigator 2)
- KLHL21 (kelch like family member 21)
- FEV (FEV transcription factor, ETS family member)
- IGHM (immunoglobulin heavy constant mu)
- RITA1 (RBPJ interacting and tubulin associated 1)
- IGFBP2 (insulin like growth factor binding protein 2)
- ESR1 (estrogen receptor 1)
- CACNB1 (calcium voltage-gated channel auxiliary subunit beta 1)
- NOL3 (nucleolar protein 3)
- PHGDH (phosphoglycerate dehydrogenase)
- DICER1 (dicer 1, ribonuclease III)
- CRISP3 (cysteine rich secretory protein 3)
- EML3 (EMAP like 3)
- BSPRY (B-box and SPRY domain containing)
- CD81 (CD81 molecule)
- IL16 (interleukin 16)
- MELK (maternal embryonic leucine zipper kinase)
- ATP5PF (ATP synthase peripheral stalk subunit F6)
- HSP90B1 (heat shock protein 90 beta family member 1)
- IGFBP1 (insulin like growth factor binding protein 1)
- ABCE1 (ATP binding cassette subfamily E member 1)
- DIMT1 (DIM1 rRNA methyltransferase and ribosome maturation factor)
- ARL6IP1 (ARL6 interacting reticulophagy regulator 1)
- HOOK2 (hook microtubule tethering protein 2)
- FKBP1A (FKBP prolyl isomerase 1A)

Down-regulated or lower (56):
ADAMTS7, AMDHD2, APOOL, ARHGAP33, ARID5B, ASMT, ATP9A, B3GALT4, BDH2, BICD2, BIN1, BMP7, BTN2A2, CA14, CAD, CARMIL1, CDK6, CERS4, CHN2, CINP, COX7A2, DNAH3, EPHA3, ESYT1, FAM149B1,
FGA, FMO2, GNAT1, GPRASP3, H2BC8, HBB, HBS1L, HDGFL3, NR3C1, NR3C2, NUP188, POLR1HASP, PROS1, RAB3GAP2, SH3BP5, SOX11, SYK, TEAD3, XBP1, ZNF839, ZNF84, ZNF93, ZNHIT1, ZNRF4, ZP2,
ZPBP, ZRSR2, ZSCAN12, ZSCAN16, ZYX, ZZEF1
